Set: LJP009 A375 24H-GSK-1059615-3.33
Species: Homo sapiens
Database: Enrichr library LINCS L1000 Chem Pert
Set type: genes differentially expressed after treatment with a drug or compound
Resource: https://clue.io/

Up-regulated or higher (56):
ABCA2 ALDOA ARFIP2 BEX1 BTBD3 CCN2 CCNG2 CEACAM6 CHI3L1 CLCN3 COMP CRISP3 CTDSP2 EIF4B EPS8 ERBB3 FOXO4 GABARAP GOLGA8B GREM1 H1-0 HDAC6 HIGD2A IDS IMPDH2
ITGBL1 ITPRID2 LETMD1 LMO3 LOX LXN MANSC1 MDFIC MINDY1 MTMR11 MVP MZF1 NEAT1 OGT PDLIM5 PLCB4 PNKP PRAF2 PRKCSH RSRP1 STK39 STX1A SULF1 TIPARP TPD52
TPP1 UBA7 VPS51 WDR13 WDR45 ZNF586

Down-regulated or lower (42):
ADI1, AQP3, BCHE, BPHL, CCND3, CD320, CDC42, CFD, CKS1B, CKS2, CRYAB, CST7, CSTA, CTSH, CXCL6, CYB5A, EIF5A, FABP5, GINS1, GPM6B, H4C3, HSPA1A, KRT14, KRT5, LMO4,
LPL, MLLT11, MSMB, MT1X, NEDD9, OPN3, POLE2, POP4, PRPF4, PSMA4, PTGDS, RPS11, S100A8, S100A9, SKP1, SNRPG, ZMYM2
